Set: BRD-K48803730_-666_PC3_6.0_h_10.0_um
Species: Homo sapiens
Database: Harmonizome dataset LINCS L1000 CMAP Signatures of Differentially Expressed Genes for Small Molecules
Set type: small molecule perturbation
Association: gene-small molecule associations by differential expression of gene following small molecule perturbation
Measurement: gene expression by L1000 assay

Increased expression (38):
ABCC3 ADA ADH1B ANXA1 APP ARID5B CALB2 CDKN1A CHAC1 COL1A2 CPA3 CRABP2 CTSZ DEPP1 DUSP6 EIF2S3 FADS1 HILPDA HMOX1 IL1B INSIG1 JUN LGALS1 MLPH MMP7
PCOLCE2 PMP22 RAB27A SERPINB2 SOX9 SRSF5 TM4SF1 TMEM158 TPSAB1 TPSB2 TRAF3IP2 TSC22D1 VCAN

Decreased expression (13):
1060P11.3 CCND2 CXCL13 FBXO21 H2AX IGFBP7 JMJD6 PDZD8 PLEKHB2 PTS TMPO VCP ZW10
